# CPC003 PC3 24H-mycophenolate mofetil-10.0

Organism: Homo sapiens
Source: Enrichr library LINCS L1000 Chem Pert
Set type: genes differentially expressed after treatment with a drug or compound
Resource: https://clue.io/

Up-regulated or higher (98):
- ABCA1 (ATP binding cassette subfamily A member 1)
- ABCC3 (ATP binding cassette subfamily C member 3)
- ABCC6 (ATP binding cassette subfamily C member 6)
- ABCC8 (ATP binding cassette subfamily C member 8)
- ACAT2 (acetyl-CoA acetyltransferase 2)
- ACKR4 (atypical chemokine receptor 4)
- ACTG1 (actin gamma 1)
- ADCK2 (aarF domain containing kinase 2)
- AHNAK (AHNAK nucleoprotein)
- AKAP13 (A-kinase anchoring protein 13)
- AKAP9 (A-kinase anchoring protein 9)
- AMDHD2 (amidohydrolase domain containing 2)
- ANKRD12 (ankyrin repeat domain 12)
- ANXA2P3 (annexin A2 pseudogene 3)
- APOE (apolipoprotein E)
- ASIC2 (acid sensing ion channel subunit 2)
- ATAD2 (ATPase family AAA domain containing 2)
- ATP5MJ (ATP synthase membrane subunit j)
- B9D2 (B9 domain containing 2)
- BECN1 (beclin 1)
- BIN3-IT1 (BIN3 intronic transcript 1)
- BLCAP (BLCAP apoptosis inducing factor)
- BNC2 (basonuclin zinc finger protein 2)
- CACNA1I (calcium voltage-gated channel subunit alpha1 I)
- CALCB (calcitonin related polypeptide beta)
- CASKIN2 (CASK interacting protein 2)
- CCL17 (C-C motif chemokine ligand 17)
- CCNI (cyclin I)
- CD164 (CD164 molecule)
- CD81 (CD81 molecule)
- CDC14A (cell division cycle 14A)
- CDC42EP1 (CDC42 effector protein 1)
- CDC6 (cell division cycle 6)
- CDH8 (cadherin 8)
- CEBPD (CCAAT enhancer binding protein delta)
- CENPS (centromere protein S)
- CEP76 (centrosomal protein 76)
- CEP97 (centrosomal protein 97)
- CFLAR (CASP8 and FADD like apoptosis regulator)
- CLN3 (CLN3 lysosomal/endosomal transmembrane protein, battenin)
- COLGALT2 (collagen beta(1-O)galactosyltransferase 2)
- COPS8 (COP9 signalosome subunit 8)
- CORO1A (coronin 1A)
- CREM (cAMP responsive element modulator)
- CRTC3 (CREB regulated transcription coactivator 3)
- CRY2 (cryptochrome circadian regulator 2)
- CTSZ (cathepsin Z)
- DBH (dopamine beta-hydroxylase)
- DBP (D-box binding PAR bZIP transcription factor)
- DCBLD2 (discoidin, CUB and LCCL domain containing 2)
- DLGAP2 (DLG associated protein 2)
- DNAJC6 (DnaJ heat shock protein family (Hsp40) member C6)
- DR1 (down-regulator of transcription 1)
- EGFR (epidermal growth factor receptor)
- EHD3 (EH domain containing 3)
- EIF4G3 (eukaryotic translation initiation factor 4 gamma 3)
- EP300 (EP300 lysine acetyltransferase)
- EVA1B (eva-1 homolog B)
- EXOG (exo/endonuclease G)
- FDPS (farnesyl diphosphate synthase)
- FLAD1 (flavin adenine dinucleotide synthetase 1)
- FXR1 (FMR1 autosomal homolog 1)
- GABRA6 (gamma-aminobutyric acid type A receptor subunit alpha6)
- GADD45B (growth arrest and DNA damage inducible beta)
- GAL (galanin and GMAP prepropeptide)
- GDI2 (GDP dissociation inhibitor 2)
- GM2A (ganglioside GM2 activator)
- GRIP2 (glutamate receptor interacting protein 2)
- GTF2E1 (general transcription factor IIE subunit 1)
- GTF3A (general transcription factor IIIA)
- HHLA1 (HHLA1 neighbor of OC90)
- HIC2 (HIC ZBTB transcriptional repressor 2)
- HYOU1 (hypoxia up-regulated 1)
- IER3IP1 (immediate early response 3 interacting protein 1)
- IL16 (interleukin 16)
- IQGAP1 (IQ motif containing GTPase activating protein 1)
- ITGAE (integrin subunit alpha E)
- LDB1 (LIM domain binding 1)
- LST1 (leukocyte specific transcript 1)
- MRPL12 (mitochondrial ribosomal protein L12)
- NEU2 (neuraminidase 2)
- NPR2 (natriuretic peptide receptor 2)
- NRXN2 (neurexin 2)
- PGAP3 (post-GPI attachment to proteins phospholipase 3)
- PKIG (cAMP-dependent protein kinase inhibitor gamma)
- PKP3 (plakophilin 3)
- POP4 (POP4 ribonuclease P/MRP subunit)
- PPIL2 (peptidylprolyl isomerase like 2)
- PPWD1 (peptidylprolyl isomerase domain and WD repeat containing 1)
- PRDM5 (PR/SET domain 5)
- PSMG1 (proteasome assembly chaperone 1)
- PTGDR (prostaglandin D2 receptor)
- RNH1 (ribonuclease/angiogenin inhibitor 1)
- S100A13 (S100 calcium binding protein A13)
- SMC1A (structural maintenance of chromosomes 1A)
- SUV39H1 (SUV39H1 histone lysine methyltransferase)
- UGGT1 (UDP-glucose glycoprotein glucosyltransferase 1)
- USP6NL (USP6 N-terminal like)

Down-regulated or lower (46):
- AMFR (autocrine motility factor receptor)
- AP3S2 (adaptor related protein complex 3 subunit sigma 2)
- ATP6V1D (ATPase H+ transporting V1 subunit D)
- BAG2 (BAG cochaperone 2)
- C2CD2 (C2 calcium dependent domain containing 2)
- CAMSAP1 (calmodulin regulated spectrin associated protein 1)
- CD40 (CD40 molecule)
- CDH2 (cadherin 2)
- CHUK (component of inhibitor of nuclear factor kappa B kinase complex)
- CIB2 (calcium and integrin binding family member 2)
- COL4A4 (collagen type IV alpha 4 chain)
- COL5A1 (collagen type V alpha 1 chain)
- CREBBP (CREB binding lysine acetyltransferase)
- CYP1A1 (cytochrome P450 family 1 subfamily A member 1)
- DNAJB2 (DnaJ heat shock protein family (Hsp40) member B2)
- DSCC1 (DNA replication and sister chromatid cohesion 1)
- EMG1 (EMG1 N1-specific pseudouridine methyltransferase)
- FGA (fibrinogen alpha chain)
- HLA-DMA (major histocompatibility complex, class II, DM alpha)
- HSPH1 (heat shock protein family H (Hsp110) member 1)
- IFNA2 (interferon alpha 2)
- IPO5 (importin 5)
- ITCH (itchy E3 ubiquitin protein ligase)
- KRT34 (keratin 34)
- KXD1 (KxDL motif containing 1)
- KYAT3 (kynurenine aminotransferase 3)
- LINC01565 (long independently transcribed non-coding RNA 1565)
- LRP10 (LDL receptor related protein 10)
- MAP3K3 (mitogen-activated protein kinase kinase kinase 3)
- MELK (maternal embryonic leucine zipper kinase)
- OXCT1 (3-oxoacid CoA-transferase 1)
- P4HA2 (prolyl 4-hydroxylase subunit alpha 2)
- PCCB (propionyl-CoA carboxylase subunit beta)
- PHGDH (phosphoglycerate dehydrogenase)
- RFC2 (replication factor C subunit 2)
- SLC19A4P (solute carrier family 19 member 4, pseudogene)
- SLC35B1 (solute carrier family 35 member B1)
- VIPAS39 (VPS33B interacting protein, apical-basolateral polarity regulator, spe-39 homolog)
- ZC2HC1C (zinc finger C2HC-type containing 1C)
- ZMYM2 (zinc finger MYM-type containing 2)
- ZNF768 (zinc finger protein 768)
- ZNF839 (zinc finger protein 839)
- ZSCAN12 (zinc finger and SCAN domain containing 12)
- ZSCAN16 (zinc finger and SCAN domain containing 16)
- ZYX (zyxin)
- ZZEF1 (zinc finger ZZ-type and EF-hand domain containing 1)
